# CPC018 NPC 24H-capsazepine-10.0

Organism: Homo sapiens
Source: Enrichr library LINCS L1000 Chem Pert
Set type: genes differentially expressed after treatment with a drug or compound
Resource: https://clue.io/

Up-regulated or higher (35):
ACOX3 ADH5 ANKRD12 ASB4 ATG9A ATP2A3 BEX4 BLK CAPG CD81 CHMP1B CLN3 COL19A1 CREB3L1 CRISP3 CYP39A1 DDR1 ELAVL1 ENDOU EP300 EYA2 GNAQ GUF1 IL6ST IMPDH1
ITGA2B MBNL2 MMP1 NPR2 NR0B1 NR0B2 NR3C1 NUP214 PMAIP1 SGCB

Down-regulated or lower (36):
CHRNG, IKBKB, KDM5A, BHLHE40, CDKL3, KHDRBS3, CASP6, KAT7, AGRN, NENF, ECEL1, CEP57, AHCYL2, AKIRIN2-AS1, AVEN, PPIG, ZNF862, ASAP3, AKR1A1, HDAC6, FOXO3, GABRA4, ATP6V1E1, CCL18, KYAT3,
AKT1, CA4, ZNF83, IFT122, AKR1C1, PRY, FAM149B1, ZNF821, NEDD4L, C6orf62, MST1R
